BRD-K09638361_IC 261_HA1E_6.0_h_10.0_um
Homo sapiens, Harmonizome dataset LINCS L1000 CMAP Signatures of Differentially Expressed Genes for Small Molecules

Set type: small molecule perturbation
Association: gene-small molecule associations by differential expression of gene following small molecule perturbation
Measurement: gene expression by L1000 assay

Increased expression (40):
1060P11.3, AGAP1, ARHGAP29, CAV1, CITED2, EDN1, ENAH, FUT1, GBP1, GNA15, HACD1, HDAC9, IDO1, IGFBP2, IGL, JCHAIN, KLF4, NELL2, NGRN, NRN1, ODC1, PCLO, PGC, PPP2R5E, PTPRK,
RGCC, SERPINB2, SLC6A8, SOX11, ST6GALNAC5, STC1, STC2, TMEM158, TMSB15A, TRDV3, TUBB2A, VEGFA, WARS1, ZFP36, ZNF589

Decreased expression (39):
- ABAT (4-aminobutyrate aminotransferase)
- ADD3 (adducin 3)
- AOPEP (aminopeptidase O (putative))
- APOD (apolipoprotein D)
- BDH2 (3-hydroxybutyrate dehydrogenase 2)
- CCNE2 (cyclin E2)
- COL11A1 (collagen type XI alpha 1 chain)
- COX6B1 (cytochrome c oxidase subunit 6B1)
- CXCL12 (C-X-C motif chemokine ligand 12)
- F13A1 (coagulation factor XIII A chain)
- GOLGA8A (golgin A8 family member A)
- HMOX1 (heme oxygenase 1)
- HOXA10 (homeobox A10)
- HOXA5 (homeobox A5)
- ID2 (inhibitor of DNA binding 2)
- IL6ST (interleukin 6 cytokine family signal transducer)
- LAMP5 (lysosome associated membrane protein 5)
- LMO2 (LIM domain only 2)
- LRP4 (LDL receptor related protein 4)
- MATN2 (matrilin 2)
- MBNL2 (muscleblind like splicing regulator 2)
- N4BP2L2 (NEDD4 binding protein 2 like 2)
- PDCD4 (programmed cell death 4)
- PENK (proenkephalin)
- PPP3CA (protein phosphatase 3 catalytic subunit alpha)
- RBBP4 (RB binding protein 4, chromatin remodeling factor)
- RPS27L (ribosomal protein S27 like)
- S100A8 (S100 calcium binding protein A8)
- S100A9 (S100 calcium binding protein A9)
- SKAP2 (src kinase associated phosphoprotein 2)
- SLC25A37 (solute carrier family 25 member 37)
- SLC30A1 (solute carrier family 30 member 1)
- SNHG32 (small nucleolar RNA host gene 32)
- SOX4 (SRY-box transcription factor 4)
- STOM (stomatin)
- TCN1 (transcobalamin 1)
- TFF3 (trefoil factor 3)
- TMEM243 (transmembrane protein 243)
- TMT1A (thiol methyltransferase 1A)
